Organism: Homo sapiens
Source: Harmonizome dataset LINCS L1000 CMAP Signatures of Differentially Expressed Genes for Small Molecules
Set type: small molecule perturbation
Association: gene-small molecule associations by differential expression of gene following small molecule perturbation
Measurement: gene expression by L1000 assay

Increased expression (25):
- 1060P11.3
- ANKRD10 (ankyrin repeat domain 10)
- ASNS (asparagine synthetase (glutamine-hydrolyzing))
- ASS1 (argininosuccinate synthase 1)
- CDKN2A (cyclin dependent kinase inhibitor 2A)
- CHAC1 (ChaC glutathione specific gamma-glutamylcyclotransferase 1)
- CTH (cystathionine gamma-lyase)
- DDIT4 (DNA damage inducible transcript 4)
- IGFBP7 (insulin like growth factor binding protein 7)
- MT1F (metallothionein 1F)
- MT1M (metallothionein 1M)
- PCK2 (phosphoenolpyruvate carboxykinase 2, mitochondrial)
- PDGFRA (platelet derived growth factor receptor alpha)
- PHGDH (phosphoglycerate dehydrogenase)
- PSAT1 (phosphoserine aminotransferase 1)
- RNASE1 (ribonuclease A family member 1, pancreatic)
- RPS4Y1 (ribosomal protein S4 Y-linked 1)
- SAT1 (spermidine/spermine N1-acetyltransferase 1)
- SERPINE2 (serpin family E member 2)
- TMEM176B (transmembrane protein 176B)
- TNNT1 (troponin T1, slow skeletal type)
- TRIB3 (tribbles pseudokinase 3)
- TSC22D3 (TSC22 domain family member 3)
- WASF1 (WASP family member 1)
- ZNF586 (zinc finger protein 586)

Decreased expression (9):
HEY1 IQGAP1 ITGB2 RPS11 S100A9 TARP TFRC TMEM164 UCP2

Gene list: BRD-K06593056_-666_MCF7_6.0_h_20.0_um
